Organism: Homo sapiens
Source: Enrichr library LINCS L1000 Chem Pert
Set type: genes differentially expressed after treatment with a drug or compound
Resource: https://clue.io/

Up-regulated or higher (37):
AK2 APOOL CBLL1 CD44 CDC40 DICER1 DUSP5 EBP EIF4ENIF1 G6PC2 HNF4G HOMER2 HSP90B1 HSPH1 IFNAR1 IGF2R IGFALS IGHM IL6ST ITCH ITGB4 KDM4A MAP2K2 MEIS3P1 MT1G
MTMR7 NBR1 NCR3 NEU2 NPAS1 NQO2 NRG1 POLG2 PPP2R5A TAPBPL ZNF451 ZNF586

Down-regulated or lower (68):
- CTSH (cathepsin H)
- CD63 (CD63 molecule)
- CYFIP1 (cytoplasmic FMR1 interacting protein 1)
- XPNPEP3 (X-prolyl aminopeptidase 3)
- IQGAP1 (IQ motif containing GTPase activating protein 1)
- PPARG (peroxisome proliferator activated receptor gamma)
- ATXN1 (ataxin 1)
- HPCAL4 (hippocalcin like 4)
- GABRR2 (gamma-aminobutyric acid type A receptor subunit rho2)
- CTF1 (cardiotrophin 1)
- HBB (hemoglobin subunit beta)
- FFAR2 (free fatty acid receptor 2)
- API5 (apoptosis inhibitor 5)
- CCDC33 (coiled-coil domain containing 33)
- PIN1 (peptidylprolyl cis/trans isomerase, NIMA-interacting 1)
- SKIC2 (SKI2 subunit of superkiller complex)
- GET3 (guided entry of tail-anchored proteins factor 3, ATPase)
- MLLT11 (MLLT11 transcription factor 7 cofactor)
- APOC4 (apolipoprotein C4)
- FAM182B (family with sequence similarity 182 member B)
- DCAF11 (DDB1 and CUL4 associated factor 11)
- CPEB3 (cytoplasmic polyadenylation element binding protein 3)
- ICAM1 (intercellular adhesion molecule 1)
- CDC14A (cell division cycle 14A)
- DNAJC16 (DnaJ heat shock protein family (Hsp40) member C16)
- ARHGAP33 (Rho GTPase activating protein 33)
- NALF2 (NALCN channel auxiliary factor 2)
- PLEKHH3 (pleckstrin homology, MyTH4 and FERM domain containing H3)
- CASKIN2 (CASK interacting protein 2)
- TP53BP1 (tumor protein p53 binding protein 1)
- ACO2 (aconitase 2)
- VAV3 (vav guanine nucleotide exchange factor 3)
- INPP4B (inositol polyphosphate-4-phosphatase type II B)
- TSLIG2 (tRNA splicing ligase complex subunit 2)
- TCF12 (transcription factor 12)
- IGFBP1 (insulin like growth factor binding protein 1)
- CYP2A7 (cytochrome P450 family 2 subfamily A member 7)
- DCPS (decapping enzyme, scavenger)
- GPX1 (glutathione peroxidase 1)
- DDB2 (damage specific DNA binding protein 2)
- PPP1R17 (protein phosphatase 1 regulatory subunit 17)
- EGFR (epidermal growth factor receptor)
- ILK (integrin linked kinase)
- DCP1A (decapping mRNA 1A)
- CACYBP (calcyclin binding protein)
- SGCB (sarcoglycan beta)
- CHST2 (carbohydrate sulfotransferase 2)
- GDPD5 (glycerophosphodiester phosphodiesterase domain containing 5)
- ARL6IP4 (ARF like GTPase 6 interacting protein 4)
- LPGAT1 (lysophosphatidylglycerol acyltransferase 1)
- RAP1GAP (RAP1 GTPase activating protein)
- WASHC5 (WASH complex subunit 5)
- SOX11 (SRY-box transcription factor 11)
- ACTL8 (actin like 8)
- BRCA2 (BRCA2 DNA repair associated)
- CASP6 (caspase 6)
- MAMLD1 (mastermind like domain containing 1)
- IL16 (interleukin 16)
- AQP1 (aquaporin 1 (Colton blood group))
- ALDH1A3 (aldehyde dehydrogenase 1 family member A3)
- CLEC7A (C-type lectin domain containing 7A)
- KRT8P12 (keratin 8 pseudogene 12)
- FOXG1 (forkhead box G1)
- RFC5 (replication factor C subunit 5)
- HES1 (hes family bHLH transcription factor 1)
- ALOX5AP (arachidonate 5-lipoxygenase activating protein)
- BABAM2 (BRISC and BRCA1 A complex member 2)
- AOAH (acyloxyacyl hydrolase)

Set: CPC006 NCIH1694 6H-BRD-K17140735-11.1
